Perturbed factor: ELK3 (DataSet_01_318)
Species: Homo sapiens
Database: KnockTF
Method: differential expression after knockdown or knockout of a transcription factor or cofactor; direction is not given

Most changed genes, in the source's order (500):
NEFL, S100A6, UCHL1, NT5E, IFI16, SELENOP, PRAME, ANKRD1, IGFBP1, PLAU, CXCL8, ID4, KRT7, QPCT, AXL, SLC16A1, SERPINE1, ZNF22, RASGEF1A, KIF26A, TMEM71, PHLDA1, DUSP6, NNMT, HEY1,
DKK1, PTX3, LGALS1, F3, RIOX1, MGMT, PCDH9, ID2, ELOVL4, TGFBI, LCP1, TMEM98, JAKMIP2, TM4SF1, DEPP1, PSMD5, SLC43A3, COXFA4L3, EVI2A, TWIST1, CADM1, FAR2, HOOK1, CITED1, HS6ST2,
COL13A1, NRARP, TOR4A, EPCAM, EPB41L3, SRGN, S100A16, NETO2, ADGRV1, LOC100127888, LOC100128252, PHGDH, PLEK2, CLIP4, PLAGL1, COLEC12, TCEAL7, IL1A, MYOF, INHBB, CDO1, FAT3, IL18, EVI2B, C3,
GLDC, TSPAN13, CD163L1, CLDN4, HOXB2, FOXD1, CBS, SPARC, ZIC5, CXCL2, HYLS1, GBP3, EDN1, SAA1, TGM2, SRSF12, FBXL21P, MAL2, SLC27A2, CCDC181, CCRL2, IER3, GUCY1B1, LGALS8, GBP2,
C19orf33, JAM3, CDKN2A, ADAMTS1, LY96, PITX2, IL13RA2, QPRT, ETV5, FBP1, LAMB3, TSPAN7, CAPG, SDC2, CEBPA, SOX11, CUX2, BDH1, AREG, AOX1, SLC35D2, IQGAP2, GPC3, DNAJC12, LIN28B,
SULF2, FAM111A, SERPINF1, PLAC8, PSMB8, KRT80, LAMA1, NCEH1, CGAS, HOXD11, HOXD13, FKBP10, HOXA5, RNF135, SOX4, CPE, KCTD14, CDH2, CASP4, PPP1R14C, CLIC6, HOXB6, NQO1, ROBO4, HOXA13,
LDHC, SLC6A15, IL1RAPL1, ZNF506, ZNF415, TSTD1, DPYSL3, LRRC69, MYEOV, S100A3, ZNF667, ARHGDIB, TM4SF19, NHLH2, GAS1, CTTNBP2, C6orf52, RFLNB, RIN2, FOXG1, RAB40B, THBS1, ADCY1, DACH1, S100A2,
DDX60L, TPD52L1, ERICH5, STOX2, MGC87042, CD44, AP1M2, CCND2, HBEGF, ECHDC3, EPPK1, SLIT2, MYO1D, HLA-DRA, SIPA1L2, DUSP9, ADGRL2, DLX6, FUOM, IGFBP2, MMP1, FOSL2, TCF4, CDCP1, IGF2BP1,
PWWP3B, RAC2, RIMS2, CA8, HMSD, MAP7, HPCAL1, USP18, BCAR3, IGFBP6, SPOCK1, TUBB2B, HOXD8, SNAPC1, CTPS2, CYFIP2, ITGA6, KLHL13, IL6, NID1, DUSP5, TACSTD2, LOC644538, GBP1, LAPTM5,
ANXA3, ISYNA1, FAM184A, TBC1D2, SPINT2, S100A4, MACROH2A2, KCNN4, ELOVL2, NPTX1, RPRM, MKX, GLIPR1, MGARP, CDS1, MAGED1, SESN1, NRN1, CEBPD, HOXB7, MEF2C, NRIP3, ACSL5, AIM2, TESC,
BMP7, SAT1, ISL2, GNA15, ADGRA2, GJC1, ST6GALNAC3, LDLR, FGF2, TBX18, HOXA11, LGR5, NIBAN2, CCDC190, HOXC4, VCAN, COL7A1, DMRT3, IL17RB, IGFBP4, IL24, PLAC1, FUZ, TC2N, RBP7,
KLHL15, ONECUT2, PLCB1, MIR21, SPON1, ASS1, CAV1, TMTC1, RASL11B, SAMD5, IAH1, IFIT3, RETREG1, PRKX, CXCL1, TAC1, LUM, PLK2, TEX15, NIBAN1, EEF1AKMT1, MTAP, ISL1, COL17A1, GSC,
EMP1, SNCA, FOSL1, SLC16A3, EMP3, PABPC4L, TUBA4A, CDKN2B, CDKN2D, ANKRA2, ICAM1, ZNF93, FBXL13, RBM11, HAND1, CNRIP1, PAX6, NAV3, HRH1, PTPN13, BIRC3, PELI2, PRKD1, ACOX2, ANKRD19P,
NOG, HOXD10, ROBO2, TET1, PLBD1, ANXA1, DPYD, MAB21L1, SLC1A1, FHL1, POU4F1, CAVIN2, ELK3, MSX2, PEAR1, HLA-DMA, EPDR1, TBX3, CXCR4, FZD8, PCDH7, TAF12, HES4, FOXC1, ZNF204P,
H2BC5, ODZ3, ADA, ESX1, TRIM16, MGC45800, MDK, PDPN, DIPK1B, NSMCE2, COL9A3, B3GAT2, TRIM9, CLIC3, GPC4, ZNF773, CNN2, PLAUR, BCL11B, GPAT3, CXCL6, TBC1D32, HNMT, RGS16, PGAP4,
FGF13, CRIM1, GPRC5C, DSC3, TNFRSF12A, RIGI, PDE3B, LIMCH1, TMSB4X, GOLGA8A, LOC729678, ABTB3, UCA1, ZFP36, PLPP2, TMEM158, NRROS, CALB2, ARRB2, RBM24, ABCG1, GPM6A, G0S2, KRT15, MEST,
CNTLN, HOXA4, OGFRL1, ZC3HAV1L, NPTX2, SLC37A2, PPM1H, KCTD15, ADAMTS6, DUSP23, NAALAD2, CD40, KCNMB4, MPPED2, MNX1, GLCCI1, SH3GL3, RUNX1T1, CXCL12, IFIT2, KRT222, ARHGEF28, VEGFC, LOC339803, SLC16A10,
SFRP1, PCSK5, CAVIN1, LYPD1, HMGCS1, HEY2, BTG2, NELL2, KLF6, LIPH, FRMD5, CCN1, CAVIN3, PTN, SSBP2, CDH4, ITGA2, SFN, TAOK3, PLIN2, STAMBPL1, SH3KBP1, DAW1, RPL22L1, CST7,
KYNU, KCNJ8, KIFC3, HOPX, HOXC9, TFPI2, DPP7, PHLDB2, MID1, DOCK11, NPNT, HMMR, BLID, TFPI, C1orf54, GCNT2, HOXC6, RNF157, NFE2L3, KLHL4, CMYA5, SPEN, ASB2, ANTXR2, FOCAD,
PDZRN3, SDC4, EHD1, PLEC, TMEM170B, MT1E, SESN3, CTSS, ITGA3, ENC1, CXCL3, ETS1, KLHDC9, ACO1, THBD, FBN2, SMOC1, SH3BGRL2, OXCT1, ZNF649, NPC1, GPR87, ZBTB38, BST2, ADORA2B
